# CPC013 MCF7 24H-s1107-10.0

Organism: Homo sapiens
Source: Enrichr library LINCS L1000 Chem Pert
Set type: genes differentially expressed after treatment with a drug or compound
Resource: https://clue.io/

Up-regulated or higher (65):
ACTL8 AOX1 APPBP2 ATN1 ATP2B1 ATP9A BCL7C BLCAP BMP15 C1orf116 CAMK2B CAPN10 CASP10 CCND2 CD4 CD40 CEP68 CLIP1 CLU CRYZ CTAGE11P CTSB CYLD DPY19L4 DR1
DSP DUSP22 DYRK2 EI24 EIF2B3 ELK4 ENSA FBXO11 FGA GNL3L GOLGA1 GOLGA2 GUCY1B2 H2BC4 HAUS5 HCG4B HSPH1 INKA2 INTS3 LDB3 LMO4 MCOLN1 MELK MIA2 NOX4
ODR4 P4HA2 PNP POP4 PPP2R5D PSMA7 PTGES PTPN21 PXMP2 RAD50 SZRD1 TAF1A TCTA TP53 VCAM1

Down-regulated or lower (39):
ASTN1, STAT5B, L1CAM, PGM5, EIF3G, CD3E, CDC14A, FCGR2C, RGS10, ATG2B, KLHDC8A, ADARB1, MAPK13, GUCY1A2, ANXA11, ATP6V1D, H2AC6, ATP6V0A1, ANK3, FKBP4, GOSR2, ANO10, BCAR3, ADGRE3, RRP8,
EVA1B, FGF18, H3-3B, ARL1, GABRQ, DECR1, UFM1, CNOT4, TOR1A, CISD1, BCL6, ITGB3BP, IRF5, BRAP
